Set: GSE203362 0 V 2 ENZALUTAMIDE HUMAN
Species: Homo sapiens
Database: Enrichr library RummaGEO DrugPerturbations 2025
Study: GSE203362
Set type: genes differentially expressed after treatment with a drug or compound
Resource: https://rummageo.com/

Up-regulated or higher (18):
- BTG2 (BTG anti-proliferation factor 2)
- ABCC11 (ATP binding cassette subfamily C member 11)
- ARHGAP6 (Rho GTPase activating protein 6)
- ENG (endoglin)
- ADAMTS1 (ADAM metallopeptidase with thrombospondin type 1 motif 1)
- CXCL13 (C-X-C motif chemokine ligand 13)
- ITPR3 (inositol 1,4,5-trisphosphate receptor type 3)
- ERN1 (endoplasmic reticulum to nucleus signaling 1)
- VCAN (versican)
- CYP1A1 (cytochrome P450 family 1 subfamily A member 1)
- SEMA3C (semaphorin 3C)
- DPY19L1 (dpy-19 like C-mannosyltransferase 1)
- CLU (clusterin)
- LYPLAL1 (lysophospholipase like 1)
- CAPN2 (calpain 2)
- CROT (carnitine O-octanoyltransferase)
- ALCAM (activated leukocyte cell adhesion molecule)
- ITPRID2 (ITPR interacting domain containing 2)

Down-regulated or lower (46):
- ACP3 (acid phosphatase 3)
- ACSL1 (acyl-CoA synthetase long chain family member 1)
- ATP5F1A (ATP synthase F1 subunit alpha)
- CDC6 (cell division cycle 6)
- CHPT1 (choline phosphotransferase 1)
- CMTM6 (CKLF like MARVEL transmembrane domain containing 6)
- CYP51A1 (cytochrome P450 family 51 subfamily A member 1)
- DDIT4L (DNA damage inducible transcript 4 like)
- EGFL7 (EGF like domain multiple 7)
- FANCG (FA complementation group G)
- FDFT1 (farnesyl-diphosphate farnesyltransferase 1)
- FOLH1 (folate hydrolase 1)
- GOLM1 (golgi membrane protein 1)
- HMGB1 (high mobility group box 1)
- HMGCS1 (3-hydroxy-3-methylglutaryl-CoA synthase 1)
- HMGCS2 (3-hydroxy-3-methylglutaryl-CoA synthase 2)
- HMGN2 (high mobility group nucleosomal binding domain 2)
- INSIG1 (insulin induced gene 1)
- LAMB1 (laminin subunit beta 1)
- LAPTM4B (lysosomal protein transmembrane 4 beta)
- MARCKS (myristoylated alanine rich protein kinase C substrate)
- METTL9 (methyltransferase 9, His-X-His N1(pi)-histidine)
- MGST1 (microsomal glutathione S-transferase 1)
- MPZL1 (myelin protein zero like 1)
- MTHFD1 (methylenetetrahydrofolate dehydrogenase, cyclohydrolase and formyltetrahydrofolate synthetase 1)
- MUSK (muscle associated receptor tyrosine kinase)
- NKX3-1 (NK3 homeobox 1)
- PCNA (proliferating cell nuclear antigen)
- PERP (p53 apoptosis effector related to PMP22)
- POLR2G (RNA polymerase II subunit G)
- PPIA (peptidylprolyl isomerase A)
- RDH11 (retinol dehydrogenase 11)
- RTN3 (reticulon 3)
- SCD (stearoyl-CoA desaturase)
- SERBP1 (SERPINE1 mRNA binding protein 1)
- SLC12A2 (solute carrier family 12 member 2)
- SMC1A (structural maintenance of chromosomes 1A)
- SNRPE (small nuclear ribonucleoprotein polypeptide E)
- SPOCK1 (SPARC (osteonectin), cwcv and kazal like domains proteoglycan 1)
- TCF19 (transcription factor 19)
- TFRC (transferrin receptor)
- TIMELESS (timeless circadian regulator)
- TMT1A (thiol methyltransferase 1A)
- TUBB (tubulin beta class I)
- TYMS (thymidylate synthetase)
- UNC13B (unc-13 homolog B)
